# BRD-K19540840_saracatinib_BT20_24_h_3.33_um

Organism: Homo sapiens
Source: Harmonizome dataset LINCS L1000 CMAP Signatures of Differentially Expressed Genes for Small Molecules
Set type: small molecule perturbation
Association: gene-small molecule associations by differential expression of gene following small molecule perturbation
Measurement: gene expression by L1000 assay

Increased expression (48):
- 1060P11.3
- ADD3 (adducin 3)
- AQP3 (aquaporin 3 (Gill blood group))
- AUTS2 (activator of transcription and developmental regulator AUTS2)
- CA12 (carbonic anhydrase 12)
- CASP3 (caspase 3)
- CES1 (carboxylesterase 1)
- CFB (complement factor B)
- CHI3L1 (chitinase 3 like 1)
- CHST1 (carbohydrate sulfotransferase 1)
- CLU (clusterin)
- CRIP1 (cysteine rich protein 1)
- CXCL14 (C-X-C motif chemokine ligand 14)
- FCGRT (Fc gamma receptor and transporter)
- GATM (glycine amidinotransferase)
- GPX3 (glutathione peroxidase 3)
- HP (haptoglobin)
- KRT15 (keratin 15)
- LRIG1 (leucine rich repeats and immunoglobulin like domains 1)
- MTSS1 (MTSS I-BAR domain containing 1)
- MUC16 (mucin 16, cell surface associated)
- NSG1 (neuronal vesicle trafficking associated 1)
- PDCD4 (programmed cell death 4)
- PEG3 (paternally expressed 3)
- PIK3R3 (phosphoinositide-3-kinase regulatory subunit 3)
- PIP (prolactin induced protein)
- PLAAT4 (phospholipase A and acyltransferase 4)
- RARRES1 (retinoic acid receptor responder 1)
- RBMS1 (RNA binding motif single stranded interacting protein 1)
- RIMS3 (regulating synaptic membrane exocytosis 3)
- RNASE1 (ribonuclease A family member 1, pancreatic)
- RUBCNL (rubicon like autophagy enhancer)
- S100A8 (S100 calcium binding protein A8)
- SCGB2A2 (secretoglobin family 2A member 2)
- SCNN1A (sodium channel epithelial 1 subunit alpha)
- SELENBP1 (selenium binding protein 1)
- SELENOP (selenoprotein P)
- SERPINA5 (serpin family A member 5)
- SLC39A8 (solute carrier family 39 member 8)
- SLPI (secretory leukocyte peptidase inhibitor)
- SSBP2 (single stranded DNA binding protein 2)
- STAP2 (signal transducing adaptor family member 2)
- STOM (stomatin)
- TMT1A (thiol methyltransferase 1A)
- TSC22D3 (TSC22 domain family member 3)
- TSPAN7 (tetraspanin 7)
- UBA7 (ubiquitin like modifier activating enzyme 7)
- UCP2 (uncoupling protein 2)

Decreased expression (59):
ABL1 ACTA2 ACTG2 ACTN1 ALDH1A3 ANXA3 AXL BACE2 BASP1 CAV1 CAVIN1 CCN1 CD86 CDC45 COG7 COL4A2 COL4A5 COL5A1 CSRP1 CXCR4 DKK1 FABP5 FLNA FOSL1 FSTL1
GDF15 GOLM1 GULP1 HMG20B HMGA1 ID1 IER3 ITGB5 KLF10 LGALS1 LOXL2 MAFF MBOAT7 MCM3 MICAL2 MOXD1 MSMB MYBPC1 P3H2 PALLD PDGFA PFKM PFKP PHLDA2 PMP22
PXDN RFC2 SOX9 SPOCK1 SRPX TPM1 TSPAN8 TUBB6 UBE2S
